CRCGN013_HEPG2_24H:P03
Homo sapiens, Harmonizome dataset Carcinogenome Chemical Perturbation Carcinogenicity Signatures

disulfiram 10.0 um perturbation at 24 h in HEPG2 (Carcinogenome)

Set type: small molecule perturbation
Association: gene-small molecule perturbation associations by differential expression of gene following small molecule perturbation
Measurement: gene expression by L1000 assay

Increased expression (365):
STK10, DYRK3, E2F2, CHN1, MUC1, MLLT11, TIAM1, SSBP2, CBR3, CASP2, PCBD1, SLC75A1, EZH2, IKBKE, LSR, MINDY1, MAP7, HLA-DMA, LCN2, NFATC4, MVP, CAPN1, PCDHB11, ABCC5, PRKCD,
CYCS, P4HTM, PACSIN3, ZNF589, SFTPB, KIT, NR3C1, PSMD10, HMG20B, PSME2, SLC35F6, CBR1, MKNK1, BACE2, TAC4, ITGB8, DHX29, IL1RAPL1, C2CD2, GNAI1, RAB11FIP2, SMARCD2, DUSP4, NR1H2, MYLK,
KLHL9, CNPY3, KLC3, PSG5, SVEP1, MAPKAPK2, MC4R, CSK, NANOS3, REM1, ZDHHC24, MYOT, OR7A17, GFOD1, EGF, NBEAL2, NENF, NYNRIN, CEBPZ, CPAP, GABRA6, PTPN6, MCHR1, FFAR2, FAM3C,
IL19, SGCG, RRAGA, MEIS1, DRAP1, NOCT, IL12A, CKMT2, FBXO40, TCHH, KCNQ3, PRAF2, BDKRB2, PSG6, SLC46A3, PARP2, ACKR1, F2RL2, HSPB2, SLIT2, CABP5, TRPM3, HERC6, MTCL1, RAB11FIP1,
LTA, DDR1, TCTA, DGKG, DNM1, PPP1CA, BMP15, MMAB, RCVRN, ERMP1, CTSF, ADAT1, CBLN1, TMEM109, MAEA, TFEB, RSRC1, POMP, P2RY4, PVALB, KCNJ14, DCLRE1C, PRDM5, CASQ2, RABAC1,
ACP6, KCNJ6, NXPH3, GNG13, AP5M1, KRI1, RPP38, ZFP37, NDUFB2, ADRB2, ZNF282, FOXO3, FAT2, MFAP5, VN1R1, MED31, GSTA4, GOLGA6L9, TBX4, TBC1D31, IRF5, DRC4, SCAF4, KRT33A, IFNA21,
ZNF862, WNT2, PRKCE, RBMS3, ZNF669, FSHR, GNAT3, COX6A2, MTMR10, DENR, SPATA31A3, LRRC32, SQOR, EHD1, AOC2, FASTK, TMEM120B, CROT, REEP4, KRT34, CCDC177, GCC1, CSRP3, ANKRD34C, HOXB6,
CYFIP2, TBC1D10C, IHH, NCR3, PRSS50, RPS6KA1, UBE2M, STK25, MTA2, BCO1, AKAP8L, ZMYM5, HOXA10, JAM2, APOL5, RANBP17, IL1RAPL2, POLR2K, CEP97, BAX, SACM1L, CTSL, CHODL, HOXB5, MYL2,
TULP2, TMSB4X, AKTIP, H2BC21, LSP1, ZP2, BLVRA, HSPB7, RFX3, COL19A1, ABHD4, GSTP1, HSPB3, MBOAT7, SLAMF1, IFNA7, SSTR4, ATP6V1G2, MAGEC2, TPM3, DEFB126, SLC24A4, AP1S1, SPRED2, ARHGAP28,
PSG2, CIBAR1, DOCK5, CETN1, ST8SIA5, PIH1D1, MSH4, PSG7, DHRS7, APOBEC2, INPP1, KCNC1, SIGLEC5, POM121L2, HTR3B, GYPC, EPB41L3, EHBP1L1, SH3TC2, ADORA3, PAXIP1, S100A14, FIS1, ADAM2, LOC124907090,
DPT, BLMH, CCDC7, PELI2, OR10J1, USP5, FBLN2, TREM1, FXYD1, NOX3, CHRM5, RETREG1, MFAP4, GABRB2, MOK, CA10, EVC, DCAF13, KLHL41, COQ8B, PAMR1, RDH8, KRT33B, USH2A, KRT9,
ATP6V0E1, SH3GLB2, FGF9, CLDN9, BARX2, ADAM20, PRPF18, TMEM168, HOXB2, ENPP4, CASS4, PPFIA4, HOXB8, SPATA6, TEP1, CHRM2, PIK3R5, SRPK3, PPP2R3A, GPER1, SLC2A4, ZNF197, GATA2, ANO10, MOXD1,
PRR15L, MAP1B, POLD4, BRCA1, KLHL29, POPDC2, MGAT5, SLC22A2, TAS2R13, ADAM29, SAP18, SMCP, GNGT2, CTF1, KCNJ1, AKAP3, SYNPO2L, SNED1, SMR3A, SLC25A12, KRT36, OR2H1, BNIP1, CDK7, ZNF507,
AKR1B1, ATP6V0E2, HELZ, HID1, ADAMTS6, CREB3L1, NEK7, ATP5PF, NRIP2, LRCH1, SASH3, SIRPG, KRTAP2-3, OXCT1, PRRG4, KLF6, RASSF1, MAGEA8, ZNF407, EFNA2, SHH, EFNA5, PRKX, MINDY3, CYP17A1,
ADPRH, MC5R, CREB5, DKK2, MOSPD3, CYB5R2, DENND2A, CASZ1, ATP6V1D, VGLL3, MELTF, ZDHHC11B, ZFP91, FGF1, TSPAN9

Decreased expression (153):
THAP11 C5 FAIM CDC20 PECR CDKN1B LSM6 TCTN1 COG4 RALA KDM3A PTPRK RGS2 EAPP ZMIZ1 PPP2R3C NGRN ALDH7A1 LRRC47 HSPA1A SOAT2 ARID5B CRELD2 ARFIP2 MTFR1
PRCP UBE2C DNAJA3 ETFB NUP93 HAT1 TCERG1 PSRC1 FDFT1 AGL ATP6V0B HMGCS1 DSG2 TSEN2 SLC35E2B PSMG1 HDAC2 KLHL21 ST6GALNAC2 AURKB CALM3 APOE VPS28 HMGCR POLR3E
MUTYH ZNF274 ABCB6 CASP3 SLC35F2 HPCA CEBPB HMGA2 APOC3 RIDA AHSG CEBPD TMEM97 ALDOC DUSP11 KCTD15 PLOD1 SF3A3 SMNDC1 PNRC1 DCK SARAF DDN DNAJB1 YARS1
BNIP3L ARID4A CAB39 ZC3H4 APOB HTRA1 DDIT4 GSTM2 AMBP MRPS2 A1CF ELAC2 ORM1 CIRBP BUB1B OXA1L MAGED4B ABL1 MRPL18 APOA1 IGFBP1 KIF14 TCEAL4 MSMO1 HACD3
ITFG1 HINFP DPH2 RPAP2 CHST15 GCHFR RPF1 HDAC4 VAC14 SUPT5H TOPBP1 SERPINC1 HPD FABP1 NFKBIL1 ZNF593 PIGK APOM DECR1 TOR4A ISOC1 ORM2 NRGN PLA2G7 APOA2
GRB7 APOH HMGCL PEX10 EIF3CL MAT1A FGA PLK1 JOSD1 EXOSC8 TGIF2 OSBPL11 MTTP CMPK1 MVD MCFD2 PDE2A NUDT6 WDR3 CTDSP1 FN1 ZHX2 LOC102724560 KDM8 ACY1
STXBP2 ZFP36 RNF5
